Organism: Homo sapiens
Source: Harmonizome dataset Tahoe Therapeutics Tahoe 100M Perturbation Atlas
Set type: drug perturbation
Association: gene-drug perturbation associations by differential expression of gene following drug perturbation
Measurement: gene expression by RNA-seq

Increased expression (100):
NALF1 REV3L DTNA PRKDC CHD7 ENO1 SMOC1 PTMA ZNF292 PEG10 PCCA CAMK1D MAP1B SASH1 HSP90AB1 PELI2 SINHCAF TPM3 CPE MATR3 FAM13A PUM2 DYRK1A CAMTA1 NCOR1
NBAS NCAM1 TRIO MACF1 PRKD1 MED13L DGKB MARCHF6 UBR5 NFIA DPYSL3 PGK1 MBNL2 PABPC1 LIFR FAF1 ROBO1 RTN4 WRN PITPNM2 ATAD2 SSBP2 KPNB1 XPO1 GRB10
HNRNPA1 AKT3 CCNY CA8 WDR45B MYH9 RAPGEF5 RPL4 DNAJC5 PPME1 MSI2 NCKAP1 GPHN ADAM17 PTK2 DGKD RIT2 CHGB ATP2B1 TSPYL2 SET NUP58 BCLAF1 ADGRL2 POLA1
HELLS DIP2C XRN2 TNKS PCBP3 CDK5RAP2 TPD52 SYNE2 FANCI MAP4K5 AFF1 KTN1 CYRIB PLOD2 GAREM1 DST RAD21 ZNF395 UBA6 PSME4 RRM2 PCM1 LOC112694756 HDAC9 ARB2A

Decreased expression (100):
- TENM1 (teneurin transmembrane protein 1)
- SNTG1 (syntrophin gamma 1)
- MT2A (metallothionein 2A)
- FTL (ferritin light chain)
- RIMS2 (regulating synaptic membrane exocytosis 2)
- GDAP1 (ganglioside induced differentiation associated protein 1)
- HSP90AA1 (heat shock protein 90 alpha family class A member 1)
- MCTP1 (multiple C2 and transmembrane domain containing 1)
- GPC5 (glypican 5)
- EGR1 (early growth response 1)
- ESRRG (estrogen related receptor gamma)
- GAPDH (glyceraldehyde-3-phosphate dehydrogenase)
- TSHZ2 (teashirt zinc finger homeobox 2)
- ZBTB20 (zinc finger and BTB domain containing 20)
- KCNMB3 (potassium calcium-activated channel subfamily M regulatory beta subunit 3)
- KCNB2 (potassium voltage-gated channel subfamily B member 2)
- RNF213 (ring finger protein 213)
- ST18 (ST18 C2H2C-type zinc finger transcription factor)
- KIF26B (kinesin family member 26B)
- SLC38A2 (solute carrier family 38 member 2)
- KCNJ6 (potassium inwardly rectifying channel subfamily J member 6)
- SP100 (SP100 nuclear body protein)
- NLGN1 (neuroligin 1)
- TMSB10 (thymosin beta 10)
- CENPF (centromere protein F)
- MCL1 (MCL1 apoptosis regulator, BCL2 family member)
- PTCHD4 (patched domain containing 4)
- BPTF (bromodomain PHD finger transcription factor)
- H1-0 (H1.0 linker histone)
- PDE4D (phosphodiesterase 4D)
- CSNK1A1 (casein kinase 1 alpha 1)
- ZNF804A (zinc finger protein 804A)
- RPLP1 (ribosomal protein lateral stalk subunit P1)
- MYT1L (myelin transcription factor 1 like)
- STXBP5 (syntaxin binding protein 5)
- ANKRD36C (ankyrin repeat domain 36C)
- SIK2 (salt inducible kinase 2)
- ERRFI1 (ERBB receptor feedback inhibitor 1)
- RIGI (RNA sensor RIG-I)
- CACNA2D1 (calcium voltage-gated channel auxiliary subunit alpha2delta 1)
- ZSWIM6 (zinc finger SWIM-type containing 6)
- AKAP12 (A-kinase anchoring protein 12)
- RPS19 (ribosomal protein S19)
- ASIC2 (acid sensing ion channel subunit 2)
- MKI67 (marker of proliferation Ki-67)
- FBXL17 (F-box and leucine rich repeat protein 17)
- PCF11 (PCF11 cleavage and polyadenylation factor subunit)
- CNTNAP5 (contactin associated protein family member 5)
- INTS6 (integrator complex subunit 6)
- MDGA2 (MAM domain containing glycosylphosphatidylinositol anchor 2)
- UNC5D (unc-5 netrin receptor D)
- PPP4R3B (protein phosphatase 4 regulatory subunit 3B)
- SGO2 (shugoshin 2)
- SLC7A11 (solute carrier family 7 member 11)
- ZDHHC14 (zDHHC palmitoyltransferase 14)
- STAU2 (staufen double-stranded RNA binding protein 2)
- GPATCH8 (G-patch domain containing 8)
- CNTNAP2 (contactin associated protein 2)
- CD55 (CD55 molecule (Cromer blood group))
- HELZ2 (helicase with zinc finger 2)
- CRK (CRK proto-oncogene, adaptor protein)
- DDX60 (DExD/H-box helicase 60)
- GLCCI1 (glucocorticoid induced 1)
- SON (SON DNA and RNA binding protein)
- PARP14 (poly(ADP-ribose) polymerase family member 14)
- MT1X (metallothionein 1X)
- AHI1 (Abelson helper integration site 1)
- UBA52 (ubiquitin A-52 residue ribosomal protein fusion product 1)
- IGFBP5 (insulin like growth factor binding protein 5)
- HNRNPC (heterogeneous nuclear ribonucleoprotein C)
- NFAT5 (nuclear factor of activated T cells 5)
- DDX60L (DExD/H-box 60 like)
- RPS11 (ribosomal protein S11)
- MACROD2 (mono-ADP ribosylhydrolase 2)
- TXNRD1 (thioredoxin reductase 1)
- ASPM (assembly factor for spindle microtubules)
- PHF14 (PHD finger protein 14)
- LRFN2 (leucine rich repeat and fibronectin type III domain containing 2)
- STPG2 (sperm tail PG-rich repeat containing 2)
- PITPNC1 (phosphatidylinositol transfer protein cytoplasmic 1)
- ADARB2 (adenosine deaminase RNA specific B2 (inactive))
- PRELID2 (PRELI domain containing 2)
- NCKAP5 (NCK associated protein 5)
- ZNF638 (zinc finger protein 638)
- FGF14 (fibroblast growth factor 14)
- NKAIN2 (sodium/potassium transporting ATPase interacting 2)
- PMP22 (peripheral myelin protein 22)
- GBE1 (1,4-alpha-glucan branching enzyme 1)
- LARP1B (La ribonucleoprotein 1B)
- HOMER1 (homer scaffold protein 1)
- BACE2 (beta-secretase 2)
- SLC7A2 (solute carrier family 7 member 2)
- G2E3 (G2/M-phase specific E3 ubiquitin protein ligase)
- KANSL1L (KAT8 regulatory NSL complex subunit 1 like)
- CDK13 (cyclin dependent kinase 13)
- TBCA (tubulin folding cofactor A)
- GOLGA3 (golgin A3)
- EIF2AK2 (eukaryotic translation initiation factor 2 alpha kinase 2)
- PPP1R10 (protein phosphatase 1 regulatory subunit 10)
- SCG2 (secretogranin II)

Gene set: Cytarabine (hydrochloride)_SHP-77
Cytarabine (hydrochloride) perturbation in SHP-77 cell line (Tahoe Therapeutics)
